Set: CPC006 MCF7 24H-BRD-K15563106-177.6
Species: Homo sapiens
Database: Enrichr library LINCS L1000 Chem Pert
Set type: genes differentially expressed after treatment with a drug or compound
Resource: https://clue.io/

Up-regulated or higher (84):
- ACTG1 (actin gamma 1)
- ADCY2 (adenylate cyclase 2)
- ADCYAP1 (adenylate cyclase activating polypeptide 1)
- ADH5 (alcohol dehydrogenase 5 (class III), chi polypeptide)
- AKR1C3 (aldo-keto reductase family 1 member C3)
- AMACR (alpha-methylacyl-CoA racemase)
- ANP32A (acidic nuclear phosphoprotein 32 family member A)
- AP2S1 (adaptor related protein complex 2 subunit sigma 1)
- APBB2 (amyloid beta precursor protein binding family B member 2)
- ARID5A (AT-rich interaction domain 5A)
- ASRGL1 (asparaginase and isoaspartyl peptidase 1)
- ATRAID (all-trans retinoic acid induced differentiation factor)
- B9D2 (B9 domain containing 2)
- BCAT2 (branched chain amino acid transaminase 2)
- BHLHE40 (basic helix-loop-helix family member e40)
- BNC2 (basonuclin zinc finger protein 2)
- BTF3P11 (basic transcription factor 3 pseudogene 11)
- C2CD5 (C2 calcium dependent domain containing 5)
- CAV2 (caveolin 2)
- CBLL1 (Cbl proto-oncogene like 1)
- CCL25 (C-C motif chemokine ligand 25)
- CCR9 (C-C motif chemokine receptor 9)
- CD40 (CD40 molecule)
- CD58 (CD58 molecule)
- CDH3 (cadherin 3)
- CDHR1 (cadherin related family member 1)
- CEP76 (centrosomal protein 76)
- CFH (complement factor H)
- CHRNA9 (cholinergic receptor nicotinic alpha 9 subunit)
- CHST5 (carbohydrate sulfotransferase 5)
- COL8A2 (collagen type VIII alpha 2 chain)
- CPA4 (carboxypeptidase A4)
- CRY2 (cryptochrome circadian regulator 2)
- CTRB2 (chymotrypsinogen B2)
- CYP2R1 (cytochrome P450 family 2 subfamily R member 1)
- CYP2W1 (cytochrome P450 family 2 subfamily W member 1)
- DAPK1 (death associated protein kinase 1)
- DCAF10 (DDB1 and CUL4 associated factor 10)
- DDX31 (DEAD-box helicase 31)
- DKC1 (dyskerin pseudouridine synthase 1)
- DNMT3L (DNA methyltransferase 3 like)
- DPM2 (dolichyl-phosphate mannosyltransferase subunit 2, regulatory)
- DRD2 (dopamine receptor D2)
- DYNC2LI1 (dynein cytoplasmic 2 light intermediate chain 1)
- EDA (ectodysplasin A)
- EHD2 (EH domain containing 2)
- EPN2 (epsin 2)
- EPOR (erythropoietin receptor)
- ERLIN1 (ER lipid raft associated 1)
- FBXL12 (F-box and leucine rich repeat protein 12)
- FOXRED2 (FAD dependent oxidoreductase domain containing 2)
- GDI2 (GDP dissociation inhibitor 2)
- GRID2 (glutamate ionotropic receptor delta type subunit 2)
- GTSE1 (G2 and S-phase expressed 1)
- HCRTR2 (hypocretin receptor 2)
- HDAC1 (histone deacetylase 1)
- HEMK1 (HemK methyltransferase 1, mitochondrial release factors N(5)-glutamine)
- HESX1 (HESX homeobox 1)
- HNF4G (hepatocyte nuclear factor 4 gamma)
- HSD17B11 (hydroxysteroid 17-beta dehydrogenase 11)
- HSPA1A (heat shock protein family A (Hsp70) member 1A)
- ITGAE (integrin subunit alpha E)
- ITGBL1 (integrin subunit beta like 1)
- JUN (Jun proto-oncogene, AP-1 transcription factor subunit)
- LHCGR (luteinizing hormone/choriogonadotropin receptor)
- LMO4 (LIM domain only 4)
- MAIP1 (matrix AAA peptidase interacting protein 1)
- NOX4 (NADPH oxidase 4)
- PACSIN3 (protein kinase C and casein kinase substrate in neurons 3)
- PPARG (peroxisome proliferator activated receptor gamma)
- PTK2B (protein tyrosine kinase 2 beta)
- RRP8 (ribosomal RNA processing 8)
- SLC25A13 (solute carrier family 25 member 13)
- SLC25A46 (solute carrier family 25 member 46)
- SLC27A3 (solute carrier family 27 member 3)
- SMNDC1 (survival motor neuron domain containing 1)
- SNCA (synuclein alpha)
- SYK (spleen associated tyrosine kinase)
- SYNGR3 (synaptogyrin 3)
- TCERG1 (transcription elongation regulator 1)
- THAP11 (THAP domain containing 11)
- UBE2C (ubiquitin conjugating enzyme E2 C)
- UBQLN2 (ubiquilin 2)
- USP14 (ubiquitin specific peptidase 14)

Down-regulated or lower (33):
- ACTB (actin beta)
- ALDH9A1 (aldehyde dehydrogenase 9 family member A1)
- ALDOA (aldolase, fructose-bisphosphate A)
- AMD1 (adenosylmethionine decarboxylase 1)
- ATP8B4 (ATPase phospholipid transporting 8B4 (putative))
- BCL6 (BCL6 transcription repressor)
- BRD4 (bromodomain containing 4)
- CCL8 (C-C motif chemokine ligand 8)
- CDC16 (cell division cycle 16)
- CES3 (carboxylesterase 3)
- CLEC1B (C-type lectin domain family 1 member B)
- CPNE3 (copine 3)
- CR2 (complement C3d receptor 2)
- DHRS12 (dehydrogenase/reductase 12)
- FH (fumarate hydratase)
- FLJ11292
- FXYD3 (FXYD domain containing ion transport regulator 3)
- GPR161 (G protein-coupled receptor 161)
- IL1R1 (interleukin 1 receptor type 1)
- KIFBP (kinesin family binding protein)
- KLHL35 (kelch like family member 35)
- LOC100505650
- NR2E3 (nuclear receptor subfamily 2 group E member 3)
- PAK4 (p21 (RAC1) activated kinase 4)
- PKIG (cAMP-dependent protein kinase inhibitor gamma)
- PPIB (peptidylprolyl isomerase B)
- PTPRC (protein tyrosine phosphatase receptor type C)
- PTPRF (protein tyrosine phosphatase receptor type F)
- PVR (PVR cell adhesion molecule)
- STAT5B (signal transducer and activator of transcription 5B)
- TIMM17B (translocase of inner mitochondrial membrane 17B)
- TRAPPC6A (trafficking protein particle complex subunit 6A)
- TUBB6 (tubulin beta 6 class V)
